LJP005 BT20 24H-PF-477736-10
Homo sapiens, Enrichr library LINCS L1000 Chem Pert

Set type: genes differentially expressed after treatment with a drug or compound
Resource: https://clue.io/

Up-regulated or higher (42):
SERPINI1, EIF5A, COX17, PTP4A1, DIRAS3, XIST, H2BC5, CEBPA, H2BC6, IER2, TFPI2, COL1A1, H2BC12L, H2BC12, P3H2, COL3A1, PEG3, EGR1, BEX1, H2BC4, SELENOP, H2AC6, HBEGF, H2BC7, CHI3L1,
DUSP2, H1-2, JUNB, H4C8, SMARCA1, HSPA5, CXCL8, ZFP36, ICAM1, EREG, COL1A2, H2BC9, NR4A2, CDKN1A, EXOSC4, H2BC21, CFI

Down-regulated or lower (28):
- AKR1C1 (aldo-keto reductase family 1 member C1)
- PMP22 (peripheral myelin protein 22)
- MME (membrane metalloendopeptidase)
- FHL1 (four and a half LIM domains 1)
- IGKV1-5 (immunoglobulin kappa variable 1-5)
- RPS4Y1 (ribosomal protein S4 Y-linked 1)
- TPM1 (tropomyosin 1)
- C1S (complement C1s)
- NFIB (nuclear factor I B)
- IGHM (immunoglobulin heavy constant mu)
- THAP11 (THAP domain containing 11)
- TCF3 (transcription factor 3)
- DPYSL2 (dihydropyrimidinase like 2)
- CD59 (CD59 molecule (CD59 blood group))
- IGKC (immunoglobulin kappa constant)
- OLFM4 (olfactomedin 4)
- NLRP2 (NLR family pyrin domain containing 2)
- GABRP (gamma-aminobutyric acid type A receptor subunit pi)
- LPIN1 (lipin 1)
- CDH1 (cadherin 1)
- IGHD (immunoglobulin heavy constant delta)
- TACSTD2 (tumor associated calcium signal transducer 2)
- CCL5 (C-C motif chemokine ligand 5)
- PIK3C2B (phosphatidylinositol-4-phosphate 3-kinase catalytic subunit type 2 beta)
- KRT7 (keratin 7)
- ARL6IP5 (ARF like GTPase 6 interacting protein 5)
- LY75 (lymphocyte antigen 75)
- IL7R (interleukin 7 receptor)
